Gene list: Sumatriptan
Species: Homo sapiens
Database: Enrichr library Proteomics Drug Atlas 2023
Set type: proteins whose abundance changes after treatment with a compound
Resource: https://www.nature.com/articles/s41587-022-01539-0

Up-regulated or higher (147):
PDP2, ACTBL2, PPP1R2, PTPN18, KLF13, AFAP1, IQCE, RNF130, RNF138, IFT43, CEP70, RCHY1, GRK5, FRS2, KLHL2, LSM10, CYP2U1, JMJD4, PAFAH1B2, ETNK2, RNF126, ZNF14, SLC35C1, TRMT61A, ZDHHC23,
IKBKG, ITPRIPL1, ALG8, IPMK, MOSPD1, CFD, BBS9, CD82, SUMO1, CYB5A, NABP2, GREB1, PIF1, MAT1A, MYH8, RND3, SLC39A3, SS18L1, ZNF600, DXO, CYB5B, TNNC2, SNCA, SNAP47, RIPK4,
DNAAF2, UBE2D3, MAST4, PSMA8, FSTL3, RPS21, HYPK, CCDC9B, RBM3, TLE5, MIEN1, DGKH, PAH, ZNF107, ZDHHC12, FNIP1, GJC1, RNF6, IRF2BP2, HRH1, TMSB10, ARID5B, AKT1S1, METAP1D, GABPB2,
HBA1, XTBD1, TLL2, SLC29A2, FGF2, ENOX2, PABPC1, FAN1, RSAD1, ZBTB6, OBSL1, CCSER2, COBLL1, TJP1, POLR2K, HNRNPA0, SPATA2, SF1, RPL26, BLOC1S2, MAP2, PDGFC, RGL2, NFU1, ZNF584,
HPS1, NOLC1, WHR1, TMEM9B, COA4, SORT1, MRPL50, GINS2, ZNF672, CDC26, ZNF316, ARID3A, BLOC1S4, CFAP410, SUPT4H1, GPN2, ZNF267, INO80B, BAG4, BICRAL, GPN3, TXN2, CLTA, CZIB, GATC,
GTF2A1, DEF8, ZFYVE9, MAGEA12, HNRNPA1, ALKBH5, FAM177A1, MSANTD4, ZNF304, MIDN, GSKIP, CRPPA, RALGAPA1, RASSF3, NDUFAF6, TRMT112, TESC, RPGR, LAMTOR4, DTL, NUDT16, KLF10

Down-regulated or lower (149):
- RAB40C (RAB40C, member RAS oncogene family)
- ATP7A (ATPase copper transporting alpha)
- TAF1B (TATA-box binding protein associated factor, RNA polymerase I subunit B)
- YAF2 (YY1 associated factor 2)
- ITGA6 (integrin subunit alpha 6)
- PCGF3 (polycomb group ring finger 3)
- SLC25A23 (solute carrier family 25 member 23)
- TNKS2 (tankyrase 2)
- NRBF2 (nuclear receptor binding factor 2)
- LANCL3 (LanC like family member 3)
- EPHA4 (EPH receptor A4)
- CTSL (cathepsin L)
- DNAJB9 (DnaJ heat shock protein family (Hsp40) member B9)
- RCE1 (Ras converting CAAX endopeptidase 1)
- PCGF5 (polycomb group ring finger 5)
- ZNF551 (zinc finger protein 551)
- AZGP1 (alpha-2-glycoprotein 1, zinc-binding)
- TMEM248 (transmembrane protein 248)
- POF1B (POF1B actin binding protein)
- CEBPZOS (CEBPZ opposite strand)
- CLCN3 (Cl-/H+ antiporter 3)
- PIP (prolactin induced protein)
- NLRC3 (NLR family CARD domain containing 3)
- ABCB4 (ATP binding cassette subfamily B member 4)
- MYL3 (myosin light chain 3)
- CAV2 (caveolin 2)
- ZNF324 (zinc finger protein 324)
- RBMS1 (RNA binding motif single stranded interacting protein 1)
- NLGN2 (neuroligin 2)
- LMLN (leishmanolysin like peptidase)
- ZXDB (zinc finger X-linked duplicated B)
- LRFN3 (leucine rich repeat and fibronectin type III domain containing 3)
- SIPA1L2 (signal induced proliferation associated 1 like 2)
- COL6A6 (collagen type VI alpha 6 chain)
- ZNF480 (zinc finger protein 480)
- UFC1 (ubiquitin-fold modifier conjugating enzyme 1)
- ZNF587 (zinc finger protein 587)
- TPM4 (tropomyosin 4)
- SELENOS (selenoprotein S)
- ZNF525 (zinc finger protein 525)
- IFRD1 (interferon related developmental regulator 1)
- FJX1 (four-jointed box kinase 1)
- MAP3K1 (mitogen-activated protein kinase kinase kinase 1)
- ECM1 (extracellular matrix protein 1)
- FAM135B (family with sequence similarity 135 member B)
- EVI5L (ecotropic viral integration site 5 like)
- ADAMTS14 (ADAM metallopeptidase with thrombospondin type 1 motif 14)
- PTK6 (protein tyrosine kinase 6)
- MYO1G (myosin IG)
- PRKCG (protein kinase C gamma)
- BPTF (bromodomain PHD finger transcription factor)
- FRMPD1 (FERM and PDZ domain containing 1)
- TRABD (TraB domain containing)
- PLD3 (phospholipase D family member 3)
- ZNF513 (zinc finger protein 513)
- PNPLA2 (patatin like domain 2, triacylglycerol lipase)
- ZNF275 (zinc finger protein 275)
- ZNF2 (zinc finger protein 2)
- S100PBP (S100P binding protein)
- MTF1 (metal regulatory transcription factor 1)
- TMEM51 (transmembrane protein 51)
- BAG1 (BAG cochaperone 1)
- STK16 (serine/threonine kinase 16)
- CAB39L (calcium binding protein 39 like)
- PAQR4 (progestin and adipoQ receptor family member 4)
- ATP6V0A1 (ATPase H+ transporting V0 subunit a1)
- PHLDA3 (pleckstrin homology like domain family A member 3)
- SPIRE2 (spire type actin nucleation factor 2)
- ATXN7L1 (ataxin 7 like 1)
- KMT2B (lysine methyltransferase 2B)
- NFE2L2 (NFE2 like bZIP transcription factor 2)
- MYPOP (Myb related transcription factor, partner of profilin)
- PTPRB (protein tyrosine phosphatase receptor type B)
- POLR1D (RNA polymerase I and III subunit D)
- PDRG1 (p53 and DNA damage regulated 1)
- MTMR8 (myotubularin related protein 8)
- RNF13 (ring finger protein 13)
- PPP1R15A (protein phosphatase 1 regulatory subunit 15A)
- DTNA (dystrobrevin alpha)
- TM7SF3 (transmembrane 7 superfamily member 3)
- MIIP (migration and invasion inhibitory protein)
- FSTL1 (follistatin like 1)
- SAV1 (salvador family WW domain containing protein 1)
- BBS1 (Bardet-Biedl syndrome 1)
- ZNF91 (zinc finger protein 91)
- SET (SET nuclear proto-oncogene)
- ADCY10 (adenylate cyclase 10)
- PDGFA (platelet derived growth factor subunit A)
- YBX3 (Y-box binding protein 3)
- FAM221A (family with sequence similarity 221 member A)
- DOP1A (DOP1 leucine zipper like protein A)
- ANO8 (anoctamin 8)
- TMEM242 (transmembrane protein 242)
- ZNF394 (zinc finger protein 394)
- RNF146 (ring finger protein 146)
- HFE (homeostatic iron regulator)
- RPP25 (ribonuclease P/MRP subunit p25)
- KLHDC8B (kelch domain containing 8B)
- DRC9 (dynein regulatory complex subunit 9)
- RNF223 (ring finger protein 223)
- ACIN1 (apoptotic chromatin condensation inducer 1)
- CAPZB (capping actin protein of muscle Z-line subunit beta)
- TMEM219 (transmembrane protein 219)
- S100A11 (S100 calcium binding protein A11)
- ARL14EPL (ARF like GTPase 14 effector protein like)
- PRICKLE3 (prickle planar cell polarity protein 3)
- RAB22A (RAB22A, member RAS oncogene family)
- COL7A1 (collagen type VII alpha 1 chain)
- ARSG (arylsulfatase G)
- TNFAIP3 (TNF alpha induced protein 3)
- ENO1 (enolase 1)
- FAM241A (family with sequence similarity 241 member A)
- NUDT7 (nudix hydrolase 7)
- ARL8A (ARF like GTPase 8A)
- DNM1L (dynamin 1L)
- MYO18B (myosin XVIIIB)
- SLC71A2 (solute carrier family 71 member 2)
- ABCC9 (ATP binding cassette subfamily C member 9)
- SLC49A4 (solute carrier family 49 member 4)
- ABCD4 (ATP binding cassette subfamily D member 4)
- GRAMD4 (GRAM domain containing 4)
- PIM3 (Pim-3 proto-oncogene, serine/threonine kinase)
- CDKN1B (cyclin dependent kinase inhibitor 1B)
- PGK2 (phosphoglycerate kinase 2)
- TRAF5 (TNF receptor associated factor 5)
- ACYP2 (acylphosphatase 2)
- CELSR3 (cadherin EGF LAG seven-pass G-type receptor 3)
- TMEM87B (transmembrane protein 87B)
- MCFD2 (multiple coagulation factor deficiency 2, ER cargo receptor complex subunit)
- TMC6 (transmembrane channel like 6)
- CCDC112 (coiled-coil domain containing 112)
- LRP12 (LDL receptor related protein 12)
- FER1L5 (fer-1 like family member 5)
- COL13A1 (collagen type XIII alpha 1 chain)
- CEP112 (centrosomal protein 112)
- TMEM179B (transmembrane protein 179B)
- PHLDB3 (pleckstrin homology like domain family B member 3)
- TDRD9 (tudor domain containing 9)
- OLFM2 (olfactomedin 2)
- TMCC3 (transmembrane and coiled-coil domain family 3)
- GNS (glucosamine (N-acetyl)-6-sulfatase)
- CCDC150 (coiled-coil domain containing 150)
- PLEKHA6 (pleckstrin homology domain containing A6)
- CYBA (cytochrome b-245 alpha chain)
- PXN (paxillin)
- ABRACL (ABRA C-terminal like)
- DCHS1 (dachsous cadherin-related 1)
- SDR16C5 (short chain dehydrogenase/reductase family 16C member 5)
- TPGS2 (tubulin polyglutamylase complex subunit 2)
